Organism: Homo sapiens
Source: Harmonizome dataset CMAP Signatures of Differentially Expressed Genes for Small Molecules
Set type: small molecule perturbation
Association: gene-small molecule associations by differential expression of gene following small molecule perturbation
Measurement: gene expression by microarray

Increased expression (100):
H3C10, TMEM242, YPEL5, ANKRA2, ANKZF1, MBTD1, TAF1C, CBX7, FAM174B, FLJ42627, RTN2, RIN2, VGF, H2BC10, USP34, APOLD1, SPSB3, OVOL2, CIRSR, ZNF446, PCNX1, ADARB1, BSDC1, TESK2, ZNF350,
GLS, ATXN3, NEK9, NBR1, CALHM2, FZD2, ABHD2, PBXIP1, CCDC28A, BRD8, PMS2P2, FKBP1B, BTG1, H2AC13, H2AC11, LRIG1, NPIPB3, SFTPB, KLF2, WDR19, H2BC21, VAMP1, LYRM9, CCNG2, YPEL1,
TXNIP, TMEM231, KDM3A, N4BP2L1, LGALS8, MARF1, RAD52, KLHL24, MED6, CTSK, GRB7, CNNM2, SMIM14, DELE1, MXD3, PNRC1, H2AC8, EGR1, IRS2, KAT5, INPP5K, BCL6, MMP19, BNIP3L, APBB2,
MXD4, PTCH1, WSB1, EML2, CALCOCO1, H1-2, ZNF606, H2AC6, COQ8A, IFT27, MAP3K3, N4BP2L2, H2AC17, PDE4DIP, H2BC9, SCN1B, HBP1, ETV5, HECA, CDK19, RPS6KA5, H2BC4, FAM149B1, MICOS10P1, FBXL2

Decreased expression (99):
- ADORA2B (adenosine A2b receptor)
- AEN (apoptosis enhancing nuclease)
- AFAP1 (actin filament associated protein 1)
- AKAP12 (A-kinase anchoring protein 12)
- ARHGEF26 (Rho guanine nucleotide exchange factor 26)
- ARMC7 (armadillo repeat containing 7)
- BAG2 (BAG cochaperone 2)
- BCL11B (BCL11 transcription factor B)
- C2CD2 (C2 calcium dependent domain containing 2)
- CBX4 (chromobox 4)
- CCDC15 (coiled-coil domain containing 15)
- CCDC86 (coiled-coil domain containing 86)
- CCDC88C (coiled-coil and HOOK domain protein 88C)
- CCND3 (cyclin D3)
- CCNE1 (cyclin E1)
- CD302 (CD302 molecule)
- CEBPA (CCAAT enhancer binding protein alpha)
- CHAC1 (ChaC glutathione specific gamma-glutamylcyclotransferase 1)
- CHST10 (carbohydrate sulfotransferase 10)
- CHST11 (carbohydrate sulfotransferase 11)
- CLCN2 (chloride voltage-gated channel 2)
- CLSPN (claspin)
- COA7 (cytochrome c oxidase assembly factor 7)
- CORO1A (coronin 1A)
- CTPS1 (CTP synthase 1)
- DEAF1 (DEAF1 transcription factor)
- DENND1B (DENN domain containing 1B)
- DFFB (DNA fragmentation factor subunit beta)
- DNAJA1 (DnaJ heat shock protein family (Hsp40) member A1)
- EGLN3 (egl-9 family hypoxia inducible factor 3)
- EGR3 (early growth response 3)
- ERCC4 (ERCC excision repair 4, endonuclease catalytic subunit)
- FJX1 (four-jointed box kinase 1)
- FKBP5 (FKBP prolyl isomerase 5)
- FOSL1 (FOS like 1, AP-1 transcription factor subunit)
- GFOD1 (Gfo/Idh/MocA-like oxidoreductase domain containing 1)
- GJA1 (gap junction protein alpha 1)
- GNA13 (G protein subunit alpha 13)
- GRWD1 (glutamate rich WD repeat containing 1)
- HEATR3 (HEAT repeat containing 3)
- HSPA2 (heat shock protein family A (Hsp70) member 2)
- HYAL2 (hyaluronidase 2)
- INAVA (innate immunity activator)
- KCNF1 (potassium voltage-gated channel modifier subfamily F member 1)
- KCNN4 (potassium calcium-activated channel subfamily N member 4)
- LAMB3 (laminin subunit beta 3)
- LIG4 (DNA ligase 4)
- LMNB2 (lamin B2)
- LRFN4 (leucine rich repeat and fibronectin type III domain containing 4)
- MAGEF1 (MAGE family member F1)
- MAP6D1 (MAP6 domain containing 1)
- MAST3 (microtubule associated serine/threonine kinase 3)
- MCM10 (minichromosome maintenance 10 replication initiation factor)
- MEIS2 (Meis homeobox 2)
- METTL8 (methyltransferase 8, tRNA N3-cytidine)
- MIR22HG (MIR22 host gene)
- MLLT11 (MLLT11 transcription factor 7 cofactor)
- MRPL44 (mitochondrial ribosomal protein L44)
- MT1H (metallothionein 1H)
- MTA2 (metastasis associated 1 family member 2)
- MYD88 (MYD88 innate immune signal transduction adaptor)
- NBEAL2 (neurobeachin like 2)
- NCS1 (neuronal calcium sensor 1)
- NES (nestin)
- NPL (N-acetylneuraminate pyruvate lyase)
- P2RY2 (purinergic receptor P2Y2)
- P2RY6 (pyrimidinergic receptor P2Y6)
- PAK1IP1 (PAK1 interacting protein 1)
- PER3 (period circadian regulator 3)
- PGP (phosphoglycolate phosphatase)
- PHLDA2 (pleckstrin homology like domain family A member 2)
- PLEKHO1 (pleckstrin homology domain containing O1)
- POLH (DNA polymerase eta)
- PP14571
- PPAN (peter pan homolog)
- PPP4R3B (protein phosphatase 4 regulatory subunit 3B)
- PRMT7 (protein arginine methyltransferase 7)
- RAI14 (retinoic acid induced 14)
- RGS19 (regulator of G protein signaling 19)
- RRP15 (ribosomal RNA processing 15 homolog)
- RRS1 (regulator of ribosome synthesis 1)
- SGK1 (serum/glucocorticoid regulated kinase 1)
- SLC16A6 (solute carrier family 16 member 6)
- SLC25A22 (solute carrier family 25 member 22)
- SLC29A1 (solute carrier family 29 member 1 (Augustine blood group))
- SLC29A2 (solute carrier family 29 member 2)
- SLC2A6 (solute carrier family 2 member 6)
- SLC39A14 (solute carrier family 39 member 14)
- SNHG3 (small nucleolar RNA host gene 3)
- SOBP (sine oculis binding protein homolog)
- SPHK1 (sphingosine kinase 1)
- SPIDR (scaffold protein involved in DNA repair)
- SYBU (syntabulin)
- TCTN2 (tectonic family member 2)
- UNC119 (unc-119 lipid binding chaperone)
- UTP18 (UTP18 small subunit processome component)
- UTP20 (UTP20 small subunit processome component)
- XRCC3 (X-ray repair cross complementing 3)
- ZNF668 (zinc finger protein 668)

Gene set: LY-294002-1016
